Organism: Homo sapiens
Source: CM4AI KOLF21J CRISPRi Gene Perturbation Atlas, Harmonizome

Up-regulated genes (312):
PLXDC1, G0S2, CDH6, TMEM121B, PCDH9, SMIM47, TNNC2, MAN2C1, ZNF426, NTPCR, RGPD6, LAMTOR1, HSPE1, TOR3A, SLC39A13, TTC38, DPF1, APBB1, ADAMTSL1, CCDC78, RFPL2, PPIL2, TJP3, GMPPB, CUEDC1,
RNF25, PLK3, THSD7B, ZNF211, RPL5, ADHFE1, GRIN3B, ZNF30, NSUN3, CDAN1, NMRK1, RPL22, ZNF99, MED31, TACR3, SLC38A12, OR2B6, MEIOB, CASP8, SLFNL1, NFKB2, MUC3A, PFDN2, SH2D4B, LMNTD2,
STARD13, IGSF9, APCDD1L, HS3ST3B1, ZDHHC11B, PPM1M, RPL32, C3orf38, ANKRD42, DOC2A, SNX27, SNAP91, NEK5, NAE1, VPS37C, ZNF385A, TFAP2E, IPPK, ZNF451, COMMD8, CCDC25, LRRIQ3, CWC22, GLCE, SULT1A3,
SKIC2, ARL10, MAP4K2, ZNF57, NFIX, RETREG2, TUT7, VCF1, TRIB3, HSPD1, GP1BA, GRAMD4, NPIPB12, ATF7IP, LMF1, WDR31, PRR15, EIF1AD, CHRNA1, IL17RC, GNG5, FAM133A, TMEM184B, CEBPB, STEAP1,
GPR108, ACTRT3, DCHS2, RNF227, RPL41, RAD51AP2, COMMD9, OTUD1, ZDHHC18, JOSD1, NLRX1, ADCK2, PDLIM4, WFDC3, TMEM278, NEURL1B, TRPT1, FASTK, CD72, TAP2, KCNJ8, SLITRK5, RPS27A, ARHGEF5, OR2H2,
PRKRA, DNAH7, ZNF148, DUSP2, WDR24, HAGHL, C2orf42, ABCD1, SRCIN1, PLEKHG1, LMBR1L, TNFRSF10A, ARHGAP21, ARRB1, COL8A2, CFAP69, KDM4D, AP1M1, BMF, SREBF1, OPRD1, BSN, CREB3L4, NUTF2, FGF20,
ACSBG2, C4orf33, MATN4, SERP1, TRIM62, TROAP, CHST1, KITLG, TRIM54, MOCS1, MRI1, CSRP2, ZBTB17, CHCHD7, MED1, ZNF823, OXTR, RAMAC, CD52, INSIG2, HIP1R, AOC2, GOLGA8B, SAMD10, PRRT3,
HFM1, ASB8, SLC39A1, GPR146, ESRRB, DAGLB, HDAC5, TMEM200C, GOLPH3, KCNJ12, IPO13, DLX3, KBTBD11, ARMC7, PPP1R1C, MICB, LIN37, TLE2, ZNF419, SHANK1, RPL30, MYO7A, MBD6, DAPL1, IER5L,
IL1RAPL2, PIGH, MRM1, CNTFR, CENPVL3, SHISA2, GSTA1, SLC41A3, PPP1R27, DPPA5, DNER, SERPINI1, CHPF2, ABHD5, S1PR5, SETD9, LRFN5, MMP23B, AADACL3, TUBB2B, MYOZ1, PLPPR3, FKRP, SYNJ2BP, TEPSIN,
TOMM20, SLC26A8, NPDC1, METRN, ARHGAP15, TMEM125, RPL37, BHMT, TEX264, SNRPF, EBLN2, SHOX, LYRM9, ERC2, SAXO2, SLC25A20, GPS1, RNF31, ZFR, SYT2, RAB3A, KLF15, SCN1A, STN1, ZNF316,
GRAP2, ZNF628, PIGW, ZNF83, CNKSR3, DHX29, SLC27A3, INMT, ABCA7, TMEM79, ZNF598, MAP2K3, ID2, MYD88, ADGRB2, BTN2A2, E2F8, RPSA, NEFH, STBD1, MAPRE3, CNTD1, RGP1, OBI1, AAR2,
H2AC4, LHX8, RRAS, TOM1, PRR14, STAMBPL1, FDXACB1, RMI1, ADORA2A, LHX1, FBXO48, TWF2, KCNA1, KDM3A, ADCY10, TSPYL1, LRRC3B, TBC1D19, ARHGAP33, IRAK3, CCDC194, RPS6, WAC, GDPD1, WTAP,
SERPINB1, SDF2, B3GALNT1, ZEB1, SNAI3, LMOD1, SARM1, STARD10, EVC, STPG2, H3C8, GSTM4

Silenced gene: TUBGCP4
